# Elagolix sodium_NCI-H2030

Organism: Homo sapiens
Source: Harmonizome dataset Tahoe Therapeutics Tahoe 100M Perturbation Atlas
Set type: drug perturbation
Association: gene-drug perturbation associations by differential expression of gene following drug perturbation
Measurement: gene expression by RNA-seq

Elagolix sodium perturbation in NCI-H2030 cell line (Tahoe Therapeutics)

Increased expression (100):
FTH1, PDE4D, PM20D1, MCL1, THSD4, SMOC1, CMIP, IGFBP3, DOCK4, EEF2, POTEF, WWOX, SHANK2, IGF2, HIVEP2, UBASH3B, FLNA, HSP90AB1, LOC112694756, PRRC2A, ROBO2, PLEC, SRRM2, ACTN1, SAMD4A,
ACTG1, EGR1, MYH9, AGAP1, GLS2, LAMA5, RAD51B, GBE1, DOCK5, GLIS3, NHS, PHLDB2, ZSWIM6, KYNU, RNF213, HLA-C, PTPRJ, PCBP2, APLP2, P4HB, MIDEAS, ATP11A, DYNC1H1, FHIT, IMMP2L,
TTC28, RPL3, ATXN1, HERC4, AKAP12, BMP6, AP2M1, TBC1D8, TPI1, CITED2, MAML3, ITGB5, MSN, PFN1, UTRN, EIF4H, LRMDA, NFKB2, JUP, GPRC5A, PRKN, FAT1, DCAF8, HNRNPA1, FTO,
ARHGAP26, NEGR1, NFAT5, NEDD4L, CTIF, UAP1, HYOU1, TPM3, LGALS3BP, ZC3HAV1, PRELID2, GRB10, PITPNC1, BCAR3, SMTN, HSPA8, PDLIM5, GCLC, NCOR2, TMBIM6, NUMA1, DIAPH1, EDIL3, MEF2D, CYP24A1

Decreased expression (100):
MT2A, GAPDH, PTMA, VIM, EIF1, IER3, HSP90B1, HSPA5, FTL, CALM2, NPM1, TPT1, TFPI2, RPL19, RBM39, CAVIN1, CYP1B1, TXNRD1, RPS8, KDM3A, S100A10, RPS2, RPS27A, RAD21, ERO1A,
TM4SF1, RPS6, NOP58, COXFA4L3, NAMPT, S100A6, AP2B1, RPL31, ZMYND8, TOP2A, RPS24, LANCL1, BZW1, TAF1D, RPL26, RICTOR, RPS25, APP, CANX, ZFAND3, RPL4, GOLT1B, SRGN, RPL7, ARL6IP1,
DENND4A, PRPF40A, RPS23, RPL38, SEPTIN7, RPS29, MAP1LC3B, STC1, RAB10, HNRNPU, MYL12A, CFDP1, NAP1L1, MORF4L1, SLC38A1, CYRIB, ATXN3, HDAC9, ELL2, KIF5B, SLC2A3, KPNB1, RPL9, SCD, TNPO1,
ANKRD28, SERF2, PPP2R2A, MYL12B, RPS16, RPL37A, RPLP0, ARPC2, SHTN1, ZFR, RAN, SLC25A37, MAP3K2, TPD52, RPL6, ZNF292, PPP2R5E, PFDN2, RTN4, RPS5, RPLP1, YWHAE, RPS15, RPL34, RPS12
